Organism: Homo sapiens
Source: Enrichr library RNAseq Automatic GEO Signatures Human
Set type: genes differentially expressed between conditions of a GEO RNA-seq study

Up-regulated or higher (250):
ABCC3, ABHD11, ACTG2, ADCY9, AKR1B10, ALDOA, ANKZF1, ANO10, APOE, AQP3, ARHGAP39, ARHGAP45, ASH1L, ATF2, ATP11C, ATP1B1, ATP6AP1, B3GALT5, B4GALNT4, BCAR1, BCAT2, BCL2L11, BLTP2, BNIP3, C12orf75,
CA12, CABLES1, CACNA1H, CAPNS1, CASKIN1, CCDC149, CCND1, CD81, CDH1, CEACAM7, CHMP3, CHPF, CHST15, CLASP1, CLCN2, CLMN, COL5A1, COL6A1, COL6A2, CPNE2, CPNE7, CREB3L1, CTXN1, CYBA, DHX40,
DIP2C, DNMT1, DOCK9, DSP, EFR3B, EHBP1L1, EIF4E2, ELOVL7, EMP2, EPHB4, ERMP1, FAM171B, FCGRT, FGFR1, FGFRL1, FIBCD1, FOXK1, FOXO3, G3BP2, GDF11, GLO1, GNB1, GOLGA4, GSTM3, HAGHL,
HIF1A, HIPK3, HNRNPUL1, HOMER1, HS6ST1, ICMT, IDH3A, IGSF8, IL10RB, INPP5A, IRF9, ISG15, ITPR3, JAG2, KDM4B, KIF1A, KIF26A, KLHL42, KLRG2, KREMEN2, KRT17, LARGE1, LBHD1, LMNB2, LOXL2,
LPIN2, LRFN4, LRP8, LRRC8B, LSM14A, LTBP4, MAN2A2, MAP3K6, MAPK3, MAST3, MATK, MBTPS1, MCRIP2, MEIS3, MFSD6, MICAL2, MIDEAS, MLXIPL, MMP15, MNMIP1, MOGS, MPP3, MSMO1, MST1R, MTFP1,
MTPN, MYADM, MYC, MYEOV, NACC2, NCOR2, NMNAT2, NOTCH1, NPIPA1, NT5DC2, OSGIN2, PADI2, PALLD, PALM, PANK3, PBX1, PDK1, PDPR, PDXP, PFKFB3, PGGHG, PGM1, PHF1, PHKG2, PIK3R2,
PITPNA, PJA2, PKD1, PKD1P6, PLEKHG5, PLLP, PMEPA1, PODXL, POLG, POLR1A, POM121, POM121C, PPP1R14B, PRRC2B, PRXL2B, PTBP3, PTPRS, PXDN, PYGB, RAB11FIP3, RAB2A, RASA3, RASD1, RBM15B, RBM38,
RC3H2, RMC1, RNF103, RNPS1, RRP7A, RTF1, RTN4RL1, S100A6, SAR1B, SBNO1, SCAMP1, SCARB1, SCGB1A1, SEC16A, SEC24B, SEC63, SERHL2, SGTA, SH3BP2, SH3GLB1, SH3PXD2A, SLC25A6, SLC29A2, SLC29A4, SLC2A10,
SLC35E1, SLC41A1, SLC4A8, SLC6A8, SLC6A9, SLCO4A1, SNX27, SNX30, SOCS4, SPATA13, SPTLC1, SRPK2, SS18, SS18L1, SSBP4, ST6GALNAC2, STK35, SUCLG1, TBC1D24, TFF1, TGFB1, THAP12, THG1L, TIMP3, TLN1,
TMEM181, TMEM184B, TMEM201, TMEM41A, TMEM50B, TMEM63C, TNRC6A, TNRC6C, TOP1MT, TRIB3, TRIM24, TUBB6, TYMP, UBE2Q2, USP15, VEGFA, VLDLR, YES1, YWHAH, ZDHHC20, ZFAND6, ZFYVE9, ZNF469, ZNF503, ZNRF3

Down-regulated or lower (250):
ABLIM1, AC004381.6, ACER2, ACOX1, ACP3, ACSL1, ADGRF4, AK3, ALDH6A1, ALG10, ALOX15, AMOTL2, ANK3, ANKMY2, ANP32A, ANXA9, AP3S1, ARAP2, ARFIP1, ARHGAP10, ARHGAP19, ARHGEF28, ARPC1A, ATG10, ATG3,
ATP11B, ATXN1L, BASP1, BAZ2B, BPGM, BTN3A1, BTN3A2, C1D, CAB39L, CAMSAP2, CARNMT1, CASD1, CBX3, CCDC47, CDC42SE1, CDC50A, CDK19, CDS1, CENPQ, CEP15, CGN, CHIC1, CHPT1, COL9A2, COMMD7,
COPS7A, COPZ1, CPAMD8, CRADD, CREBL2, CRYBG2, DCLRE1A, DENND1B, DICER1, DIPK2A, DLD, DMXL1, DSC1, DTWD2, EHD1, ELK4, ELL2, ELOVL6, ENOPH1, ENPP5, ENSA, ENTREP3, EPHA4, EPN3, EPS8,
ERBB3, ERBB4, ESRP1, ESYT2, EXOC6B, FAM20B, FAM91A1, FBXL3, FBXO27, FCGR1BP, FHIP2A, FILIP1L, FKBP4, FOXN3, FRAT2, FRS2, FXR1, GLTP, GNAQ, GNG12, GNG4, GNPDA1, GOLGA7B, GPD2, GPR87,
GRHL2, GXYLT1, H1-10, HBP1, HMGN3, HOOK1, IDS, IKZF2, ILF2, INPP4B, JADE3, JMJD1C, KIF16B, KLHDC7A, KLHL28, L2HGDH, LANCL1, LIPH, LYPD3, MAP4K3, MAPRE1, MARCKS, MAT2B, MCFD2, MED13,
MGAT3, MIGA1, MPZL1, MPZL3, MRPL35, MTMR2, MTMR3, MYORG, MYZAP, N4BP2, NAALADL2, NAGK, NARS2, NCOA1, NDRG2, NEBL, NECAP1, NECTIN4, NOL11, NRAS, NRP2, OSBPL8, PAFAH1B1, PALM3, PARD6B,
PDHX, PDZD8, PERP, PHLPP1, PLA2G12A, PLAGL2, PNRC2, POF1B, PPP3CA, PPP3R1, PPT1, PRKCH, PRR11, PSMA1, PSMA5, PUDP, PUS10, RAB1A, RAB22A, RABGAP1, RANBP6, RBFOX2, RBMS1, RECQL, REXO2,
RHOBTB1, RIN2, RNF13, RNF185, RNF24, RPS6KA3, SALL4, SCYL2, SECISBP2L, SERP1, SH2D4A, SH3BGRL2, SHKBP1, SKA2, SLC11A2, SLC19A2, SLC22A23, SLC31A2, SLC37A1, SLC71A2, SLC9A2, SMC3, SMIM30, SMIM5, SNAP23,
SNX10, SSH2, STMN1, SUCO, SUMF2, SUN2, SYT16, TBL1XR1, TCAF1, TCAF2, TET1, TET3, THAP5, TM7SF3, TMEM144, TMEM14A, TMEM154, TMEM167A, TMEM184C, TMEM54, TMPRSS13, TNKS2, TNPO1, TNRC6B, TOP2B,
TPD52L1, TRAF3IP2, TRAK2, TRAPPC6B, TRIM5, TRIP11, TTC8, TTPAL, TUBA5P, TYRO3, UBXN4, UQCRFS1, USF3, USP12, USP46, UTRN, VASN, VWF, WDR44, WDR89, WWC1, YAP1, ZCRB1, ZDHHC12, ZNF385A

Gene list: Determining Collaborates Setting Therapy-Resistant GSE106694 1
Study: GSE106694
